CPC016 HT29 6H-ro 31-8220 mesylate-10.0
Homo sapiens, Enrichr library LINCS L1000 Chem Pert

Set type: genes differentially expressed after treatment with a drug or compound
Resource: https://clue.io/

Up-regulated or higher (50):
- HCRTR2 (hypocretin receptor 2)
- AGER (advanced glycosylation end-product specific receptor)
- RTN3 (reticulon 3)
- UTP14A (UTP14A small subunit processome component)
- NBR1 (NBR1 autophagy cargo receptor)
- ELL (elongation factor for RNA polymerase II)
- KNOP1 (lysine rich nucleolar protein 1)
- NR2F6 (nuclear receptor subfamily 2 group F member 6)
- IGFALS (insulin like growth factor binding protein acid labile subunit)
- MEIS3P1 (Meis homeobox 3 pseudogene 1)
- PNLIPRP2 (pancreatic lipase related protein 2 (gene/pseudogene))
- DNPH1 (2'-deoxynucleoside 5'-phosphate N-hydrolase 1)
- CASQ2 (calsequestrin 2)
- TMEM156 (transmembrane protein 156)
- DOCK9 (dedicator of cytokinesis 9)
- EID1 (EP300 interacting inhibitor of differentiation 1)
- TSSK2 (testis specific serine kinase 2)
- ZKSCAN4 (zinc finger with KRAB and SCAN domains 4)
- LHCGR (luteinizing hormone/choriogonadotropin receptor)
- ATP6V0A1 (ATPase H+ transporting V0 subunit a1)
- TAF1D (TATA-box binding protein associated factor, RNA polymerase I subunit D)
- GNG5 (G protein subunit gamma 5)
- ZNF512B (zinc finger protein 512B)
- DICER1 (dicer 1, ribonuclease III)
- DPY19L2P2 (DPY19L2 pseudogene 2)
- CBLB (Cbl proto-oncogene B)
- COX7C (cytochrome c oxidase subunit 7C)
- IGF2R (insulin like growth factor 2 receptor)
- BBIP1 (BBSome interacting protein 1)
- ITGB3 (integrin subunit beta 3)
- NR3C1 (nuclear receptor subfamily 3 group C member 1)
- ANXA2P2 (annexin A2 pseudogene 2)
- TGFB2 (transforming growth factor beta 2)
- INF2 (inverted formin 2)
- CD84 (CD84 molecule)
- C6orf120 (chromosome 6 open reading frame 120)
- BABAM2 (BRISC and BRCA1 A complex member 2)
- RARB (retinoic acid receptor beta)
- CAPN6 (calpain 6)
- ANXA2P1 (annexin A2 pseudogene 1)
- NR4A3 (nuclear receptor subfamily 4 group A member 3)
- CMPK1 (cytidine/uridine monophosphate kinase 1)
- NSUN6 (NOP2/Sun RNA methyltransferase 6)
- OR10J1 (olfactory receptor family 10 subfamily J member 1)
- EPS8L2 (EPS8 signaling adaptor L2)
- PROM1 (prominin 1)
- CDH6 (cadherin 6)
- ARHGAP11A (Rho GTPase activating protein 11A)
- CAPN9 (calpain 9)
- ST3GAL6 (ST3 beta-galactoside alpha-2,3-sialyltransferase 6)

Down-regulated or lower (140):
ATP2C1, DDIT4, LHX1, EIF4A1, SPAG7, AOAH, SKIC2, CD84, JMJD6, SMIM2, AUH, EGFR, STAT5B, DCAF8, ANKRD55, CLDN11, CD63, PPIL2, FUBP3, HMX1, CBR3, EED, ANO2, CRYZ, CTRL,
ICAM1, PLAAT1, AICDA, ADAM10, EDNRB, SLC25A14, PTK2B, CYLD, KIF14, GZMB, CD163, JADE2, RALA, GPC4, AURKA, ZC2HC1C, ASMT, PSME2, FAM162A, ARHGAP32, WASHC3, GRIK1, FKBP4, HAND2, USP14,
NNT, COA1, GAS2L1, DEGS1, ARL1, CSNK1G1, CHIC2, AMDHD2, GPX7, SESN1, DAXX, FERMT2, DMAC2L, PSMD2, MNAT1, CA4, RAB3GAP1, CTSD, CNIH1, TASOR2, RPN1, ACTL8, ASAH1, IPO9, GUCA1A,
JPT2, GUCA2B, GADD45A, ALOX12, SMNDC1, CCR9, DOK5, GOSR2, LIPA, TP53BP1, SGCB, PPAT, CYP27B1, ARHGAP25, SH3BP5, CLDN9, KLHL21, ATP8B4, OXA1L, HOXD10, EML3, ARPC2, GNA12, PCM1, FZD1,
KLF9, SOX11, EPO, COPS7A, IDS, CYP7B1, AASS, PHGDH, FGFR2, ICAM3, ENTREP3, DCTD, C12orf43, AKAP13, AQR, CD180, ANGPTL2, HDAC6, FOXC2, HS3ST1, CTF1, GATA3, ELAC1, GRIN2C, COL5A1,
HROB, HIF1AN, CDKN1C, DPYSL3, BAD, PAK6, P4HTM, ACAT1, EPB41L2, ABCF1, ANXA11, TSPAN3, SPDL1, CASP3, TWF2
